# BRD-K51313569_palbociclib_HEPG2_24_h_1.11_um

Organism: Homo sapiens
Source: Harmonizome dataset LINCS L1000 CMAP Signatures of Differentially Expressed Genes for Small Molecules
Set type: small molecule perturbation
Association: gene-small molecule associations by differential expression of gene following small molecule perturbation
Measurement: gene expression by L1000 assay

Increased expression (70):
FABP4, TMEM45A, PRR7, IFI16, SFRP1, ADGRL2, RBP1, FAS, VIM, IFI44L, ITM2A, IFIT1, CDH11, GSTA4, CXCL8, TCIRG1, ROBO1, PTCH1, RFX5, PNMA8A, ERBB4, 1060P11.3, ISG15, NCALD, IGFBP7,
PDIA3, IFI6, TRPS1, CHI3L2, PTPRM, FAM171A1, IFI27, MMP7, NPDC1, RNF128, SFRP4, SH3BGRL, PDCD4, TMPRSS3, NEBL, AKAP12, TXNDC9, WFDC2, MXRA5, RGS5, CXCL1, TSPAN6, CCN1, MGP, TNFSF10,
BHLHE41, GABRP, FOSB, NUPR1, RAB29, NIBAN1, PIGB, ADAMTS1, ANXA6, GNAI1, CDKN1C, ELK3, DEGS1, RPP38, CX3CR1, TMEM87A, COL4A5, MX1, PLS3, ALCAM

Decreased expression (50):
- ADM (adrenomedullin)
- ARL6IP1 (ARL6 interacting reticulophagy regulator 1)
- AUTS2 (activator of transcription and developmental regulator AUTS2)
- BIRC5 (baculoviral IAP repeat containing 5)
- CA2 (carbonic anhydrase 2)
- CCNA2 (cyclin A2)
- CCNB2 (cyclin B2)
- CDC20 (cell division cycle 20)
- CDC25B (cell division cycle 25B)
- CDC42 (cell division cycle 42)
- CDK1 (cyclin dependent kinase 1)
- CDKN3 (cyclin dependent kinase inhibitor 3)
- CENPA (centromere protein A)
- CHEK2 (checkpoint kinase 2)
- COL2A1 (collagen type II alpha 1 chain)
- DHRS2 (dehydrogenase/reductase 2)
- DNMT1 (DNA methyltransferase 1)
- EFEMP1 (EGF-like fibulin extracellular matrix protein 1)
- EREG (epiregulin)
- GINS2 (GINS complex subunit 2)
- H2BC8 (H2B clustered histone 8)
- HMGB3 (high mobility group box 3)
- HPRT1 (hypoxanthine phosphoribosyltransferase 1)
- IGHM (immunoglobulin heavy constant mu)
- JADE2 (jade family PHD finger 2)
- LYPD1 (LY6/PLAUR domain containing 1)
- MAD2L1 (mitotic arrest deficient 2 like 1)
- MALL (mal, T cell differentiation protein like)
- MTHFD1 (methylenetetrahydrofolate dehydrogenase, cyclohydrolase and formyltetrahydrofolate synthetase 1)
- PLK1 (polo like kinase 1)
- POLE2 (DNA polymerase epsilon 2, accessory subunit)
- POU4F1 (POU class 4 homeobox 1)
- PPP2R5E (protein phosphatase 2 regulatory subunit B'epsilon)
- PSIP1 (PC4 and SRSF1 interacting protein 1)
- PTP4A1 (protein tyrosine phosphatase 4A1)
- PTPRK (protein tyrosine phosphatase receptor type K)
- PXMP2 (peroxisomal membrane protein 2)
- RPIA (ribose 5-phosphate isomerase A)
- SEH1L (SEH1 like nucleoporin)
- SLC5A3 (solute carrier family 5 member 3)
- SORL1 (sortilin related receptor 1)
- SYNCRIP (synaptotagmin binding cytoplasmic RNA interacting protein)
- TIMP3 (TIMP metallopeptidase inhibitor 3)
- TMPO (thymopoietin)
- TOP2A (DNA topoisomerase II alpha)
- TYMS (thymidylate synthetase)
- UBE2C (ubiquitin conjugating enzyme E2 C)
- UGCG (UDP-glucose ceramide glucosyltransferase)
- XYLT1 (xylosyltransferase 1)
- ZNF292 (zinc finger protein 292)
